Cepharanthine_SW 1271
Homo sapiens, Harmonizome dataset Tahoe Therapeutics Tahoe 100M Perturbation Atlas

Cepharanthine perturbation in SW 1271 cell line (Tahoe Therapeutics)

Set type: drug perturbation
Association: gene-drug perturbation associations by differential expression of gene following drug perturbation
Measurement: gene expression by RNA-seq

Increased expression (100):
FTH1, FMNL2, SMAD3, EEF2, HIVEP2, YBX3, MYH9, CD44, MSN, FLNA, BHLHE40, PITPNC1, DSCAM, SMYD3, NAMPT, SLC2A3, BIRC3, LDLR, ENO2, ANO6, CEP250, PALM2AKAP2, PKM, DGKD, CALR,
SDC4, HOOK2, STK24, FNDC3B, CRIM1, ARHGEF12, SCD, OGA, ADM, RORA, YAP1, TRIO, TXNRD1, PBX3, AHNAK2, PPP1R15A, RPL7A, APP, PLEC, SHB, IGF1R, OXSR1, NR4A2, MPRIP, HSPA8,
AKAP12, MUSK, BASP1, SVIL, APLP2, ASAP1, ASAP2, POLR2A, ATP2B1, FAM13A, MAFK, SETD5, NUMA1, ANXA2, ACSS2, ARL15, CNOT12, MBNL2, FLNB, CSRNP1, SLC38A2, STEAP3, VEGFA, CPNE1, SLC6A6,
SRRM2, SAMD4A, ANKRD28, NIBAN2, WWTR1, FNIP1, EHBP1L1, DNMBP, PRELID2, EIF4B, ITGB5, ITPR3, TXNIP, NUP58, OGT, ABL2, MACF1, RANBP2, SREK1, SNRNP200, PABPC1, SLCO4A1, CCNL1, GIGYF2, DDX39B

Decreased expression (100):
ZC3HAV1 HSPA5 LDHA HMGA2 LRRFIP1 TAS2R14 TMSB10 TPT1 FNDC3A ERC2 CD55 SERPINE2 PNRC1 DST ERRFI1 NF1 BMPR2 GOLGA4 RIGI CNOT2 RPL26 ZBTB20 TANC2 NKTR EIF1
VCL FBXO11 CLIP1 CDKAL1 GPATCH2L MTHFD1L AEBP2 C6orf62 AP3B1 APOLD1 SETX LOC112694756 RABGEF1 HM13 SLC35F3 FTL AKAP10 SRGAP1 SPAG9 CALM1 VIM SBF2 RTN3 RPLP1 BTG1
CBFA2T2 ITGB1 MT2A MYO9A TMEM263 PRSS23 ZNF609 MBD5 HILPDA GOSR1 TPM4 LCORL NUFIP2 TMEM123 CBL NUCKS1 ARMH4 N4BP2L2 CCND1 MAML2 IARS1 PYGL ARPC2 GNB1 DEK
RPS6KC1 RPS25 TIMP1 IFIH1 CAVIN1 GALNT10 SMC4 XRN1 ATG7 GCC2 RBM39 TMEM14B EPC1 PCED1B COPB2 FAM114A1 HSP90B1 ARID4B COPB1 SEPTIN7 RPLP2 UBB RAB3GAP1 AK1 SEMA3A
